Organism: Homo sapiens
Source: Harmonizome dataset DeepCoverMOA Drug Mechanisms of Action
Set type: drug perturbation
Association: gene-small molecule associations by differential expression of gene following small molecule perturbation
Measurement: protein expression by mass spectrometry

High expression (100):
DES BAHCC1 FDXACB1 DMD NR1D2 IQCJ-SCHIP1 C12orf60 ZNF91 MYO10 FAS NKX2-8 LRIG3 LRP1 MDM4 FANCC MTUS2 ADK BCL2L12 MYZAP LRRC46 ZNF14 ZHX1 ZFPM1 SPC24 ZBTB38
JPT1 EHF COA4 SLC26A11 ZNF557 EMC2 HGH1 CD320 GRHL1 TLE1 PHLPP2 REX1BD RCAN1 DNAH1 BBS1 CPTP TIMM8B POLE4 RNF141 NFIX AGAP2 RAD9A BRK1 PPIL2 ALDH3B1
UQCRH OGG1 REPS2 KMT2B SNAI1 RNF7 ARL6IP6 FBXL3 ALK HOXA9 FANCF TEDC2 PTMA SRPX S100PBP KIAA0586 PROSER3 MED8 TP73 ABCD1 HAUS7 FANCL RPL26 ARL14EPL BTN2A1
VWA1 ITGB3BP TRIM62 VIM IER2 TTN CR2 SERPING1 GLRX5 ZNF543 ODC1 PRXL2C HSP90AB3P ZNF827 ZCCHC2 ARHGEF10L TIMM8A TTC8 MIF ID1 HSBP1 C2CD2L ATXN7L3B DKK1 CUTA

Low expression (100):
- SAXO6 (stabilizer of axonemal microtubules 6)
- HMOX1 (heme oxygenase 1)
- OSGIN1 (oxidative stress induced growth inhibitor 1)
- PAQR7 (progestin and adipoQ receptor family member 7)
- ZNF564 (zinc finger protein 564)
- ARHGEF28 (Rho guanine nucleotide exchange factor 28)
- H2AC18 (H2A clustered histone 18)
- SQSTM1 (sequestosome 1)
- DCAF5 (DDB1 and CUL4 associated factor 5)
- ABHD4 (abhydrolase domain containing 4, N-acyl phospholipase B)
- TCP11L1 (t-complex 11 like 1)
- ANKRD46 (ankyrin repeat domain 46)
- TNFSF9 (TNF superfamily member 9)
- PCMTD1 (protein-L-isoaspartate (D-aspartate) O-methyltransferase domain containing 1)
- CYP4F11 (cytochrome P450 family 4 subfamily F member 11)
- TMEM120A (transmembrane protein 120A)
- HECW1 (HECT, C2 and WW domain containing E3 ubiquitin protein ligase 1)
- AKR1C2 (aldo-keto reductase family 1 member C2)
- DBNL (drebrin like)
- GDF15 (growth differentiation factor 15)
- CCDC158 (coiled-coil domain containing 158)
- ACTBL2 (actin beta like 2)
- COL14A1 (collagen type XIV alpha 1 chain)
- E4F1 (E4F transcription factor 1)
- FEZ2 (fasciculation and elongation protein zeta 2)
- ADCK1 (aarF domain containing kinase 1)
- C4BPA (complement component 4 binding protein alpha)
- SLC6A6 (solute carrier family 6 member 6)
- PLEKHA3 (pleckstrin homology domain containing A3)
- NDFIP1 (Nedd4 family interacting protein 1)
- SERPINE1 (serpin family E member 1)
- NTN1 (netrin 1)
- ITGAM (integrin subunit alpha M)
- RARG (retinoic acid receptor gamma)
- LMLN (leishmanolysin like peptidase)
- TTC9 (tetratricopeptide repeat domain 9)
- SMAP1 (small ArfGAP 1)
- PCDH1 (protocadherin 1)
- SSH2 (slingshot protein phosphatase 2)
- SH3D19 (SH3 domain containing 19)
- ME1 (malic enzyme 1)
- ITGB1 (integrin subunit beta 1)
- TFAP2A (transcription factor AP-2 alpha)
- RASSF5 (Ras association domain family member 5)
- BACE2 (beta-secretase 2)
- FAM241B (family with sequence similarity 241 member B)
- FHIT (fragile histidine triad diadenosine triphosphatase)
- HMCN1 (hemicentin 1)
- TUFT1 (tuftelin 1)
- ABCC3 (ATP binding cassette subfamily C member 3)
- IRS2 (insulin receptor substrate 2)
- CCDC28A (coiled-coil domain containing 28A)
- CARD10 (caspase recruitment domain family member 10)
- FGF19 (fibroblast growth factor 19)
- SEMA4G (semaphorin 4G)
- PSMC1 (proteasome 26S subunit, ATPase 1)
- ACVR2A (activin A receptor type 2A)
- FN1 (fibronectin 1)
- PRG4 (proteoglycan 4)
- DST (dystonin)
- HMGN4 (high mobility group nucleosomal binding domain 4)
- SERINC1 (serine incorporator 1)
- SRD5A3 (steroid 5 alpha-reductase 3)
- ZYX (zyxin)
- GCLM (glutamate-cysteine ligase modifier subunit)
- NFE2L2 (NFE2 like bZIP transcription factor 2)
- HECW2 (HECT, C2 and WW domain containing E3 ubiquitin protein ligase 2)
- SPNS1 (SPNS lysolipid transporter 1, lysophospholipid)
- FOXJ2 (forkhead box J2)
- UGDH (UDP-glucose 6-dehydrogenase)
- CHMP1B (charged multivesicular body protein 1B)
- VAMP8 (vesicle associated membrane protein 8)
- NEDD8 (NEDD8 ubiquitin like modifier)
- KDF1 (keratinocyte differentiation factor 1)
- RAD51D (RAD51 paralog D)
- GPATCH2L (G-patch domain containing 2 like)
- MLH3 (mutL homolog 3)
- CCNT2 (cyclin T2)
- HECA (HECA ribonucleoprotein granule regulator)
- MED30 (mediator complex subunit 30)
- LRP6 (LDL receptor related protein 6)
- SERPINB5 (serpin family B member 5)
- GCLC (glutamate-cysteine ligase catalytic subunit)
- ANKRD20A4P (ankyrin repeat domain 20 family member A4, pseudogene)
- MSMO1 (methylsterol monooxygenase 1)
- SLC35A3 (solute carrier family 35 member A3)
- DNLZ (DNL-type zinc finger)
- TNFRSF12A (TNF receptor superfamily member 12A)
- GGT2P (gamma-glutamyltransferase 2, pseudogene)
- NQO1 (NAD(P)H quinone dehydrogenase 1)
- NPDC1 (neural proliferation, differentiation and control 1)
- UQCC2 (ubiquinol-cytochrome c reductase complex assembly factor 2)
- TFDP2 (transcription factor Dp-2)
- CYBA (cytochrome b-245 alpha chain)
- CBR3 (carbonyl reductase 3)
- JOSD1 (Josephin domain containing 1)
- EPDR1 (ependymin related 1)
- CDKN1A (cyclin dependent kinase inhibitor 1A)
- LINGO1 (leucine rich repeat and Ig domain containing 1)
- ALG14 (ALG14 UDP-N-acetylglucosaminyltransferase subunit)

Gene list: Neurokinin A
A polypeptide that has formula C50H80N14O14S. (Chemical Entities of Biological Interest Ontology, CHEBI_80311)
Link: https://pubchem.ncbi.nlm.nih.gov/compound/5311311
